Rat extensordigitorumlongusmuscles 6 months vs 30 months GDS1279 aging:70
Rattus norvegicus, Enrichr library Aging Perturbations from GEO

Study: GDS1279
Set type: genes differentially expressed between older and younger samples
Resource: http://www.ncbi.nlm.nih.gov/geo/

Up-regulated or higher (336):
Aagab, Acta1, Actb, Actc1, Actn2, Ahnak, Aldh1a1, Aldh1l1, Aldh2, Ampd3, Ankrd1, Anxa5, Ap2s1, Aph1a, Apod, Apoe, App, Aprt, Arf5, Arfgap2, Asph, Atp5if1, Atp5mc2, Atp5pb, Atp6v0c,
Atp6v1d, Atp6v1f, B2m, Bcat2, Becn1, Bgn, Bsg, Btg1, Btg2, C1r, C4b, Ca3, Cacna2d1, Calu, Camk2b, Cap2, Capns1, Cbfb, Ccn1, Ccng1, Cct3, Cd151, Cd59b, Cd63, Cd74,
Cd81, Cd82, Cdkn1a, Cebpb, Cfd, Chrna1, Chrnb1, Chrnd, Chrne, Chrng, Ciao2b, Clu, Cluh, Col1a1, Col1a2, Copz2, Cox8a, Cpt1b, Cryab, Csrp3, Cst3, Ctsb, Ctsd, Ctsl, Cxcl14,
Cyb5r1, Dcaf6, Dclk1, Dcn, Ddt, Dync1h1, Dynll1, Eef1a1, Eef1a2, Eef1g, Eef2, Egln3, Eif2b4, Eif3b, Eif4a2, Eloc, Emb, Eno1, Fabp5, Fau, Fkbp1a, Flnc, Fst, Ftl1, Gaa,
Gabarap, Gabarapl2, Gadd45a, Gnai2, Got2, Gpc1, Gpx3, Grina, Grn, Gsta1, Gstm2, Gstm7, H1f0, H19, H2az1, Hgs, HNRNPA3-PS1, Hnrnpk, Hnrnpu, Hsp90aa1, Hspa4, Hspb1, Ifitm10, Ifitm3, Igf2,
Itgb1, Itm2b, Jun, Jup, Kars1, Kcnc4, Kcnn3, Klhl41, Klk1, Lamtor1, Lgals1, Litaf, Lmna, Rps24l7, RT1-CE15, Micos13, RT1-T24-4, H2az2, LOC687048, Rpl32l3, Stmp1, Rpl23a-ps20, Ltbp1, Lum, Map1a,
Map1lc3a, Map1lc3b, Mfge8, Mgp, Mgst1, Mgst2, Morf4l2, Mrfap1, mt-Co1, mt-Nd2, Mt1a, Mt2, Mvp, Myadm, Mybph, Myf6, Myh3, Myl11, Myl12a, Myl6b, Myod1, Myog, Naca, Ncam1, Ndrg2,
Ndufc2, Nedd4, Nexn, Ninj1, Nnat, Nol3, Npepps, Nsfl1c, Oaz1, OLR1696, Pabpc4, Pdk4, Pdlim3, Pfn1, Pitpna, Plin2, Plpp1, Pmepa1, Polr1d, Ppia, Ppp2r1a, Prdx3, Prkar1a, Prmt1, Prnp,
Psma2, Psma4, Psmb3, Psmb4, Psmb5, Psmc1, Psmc3, Psmc4, Psmd11, Psmd2, Psmd4, Psme4, Ptma, Ptov1, Pvalb, Pvr, Pxmp2, Rab11fip3, Rab12, Rack1, Rgcc, RGD1562409, Rpl12l2, Rhoa, Rhob,
Rhoc, Rpl10, Rpl10a, Rpl11, Rpl12, Rpl15, Rpl18, Rpl18a, Rpl19, Rpl22, Rpl23, Rpl26, Rpl27, Rpl28, Rpl29, Rpl3, Rpl31, Rpl35, Rpl37, Rpl39, Rpl41, Rpl5, Rpl6, Rpl7a, Rpl9,
Rplp0, Rplp2, Rps10, Rps11, Rps12, Rps14, Rps15a, Rps16, Rps17, Rps18, Rps19, Rps21, Rps23, Rps25, Rps26, Rps27a, Rps27l, Rps29, Rps3, Rps4x, Rps6, Rps8, Rps9, Rpsa, Rrad,
RT1-A2, RT1-CE12, RT1-CE16, RT1-Cl, RT1-Da, Rt1-ec2, RT1-A, Runx1, S100a10, S100a4, Scd, Sdc4, Sdcbp, Sdha, Sec62, Selenop, Sgk1, Slc25a17, Slc29a1, Smpx, Sncg, Snrnp70, Snrpd3, Snrpel1, Spry1,
Sqstm1, Stxbp1, Svbp, Taf10, Tecr, Thbs4, Timp2, Tln1, Tmbim6, Tmod1, Tmsb10, Tmsb4x, Tnnc2, Tnnt3, Tp53, Tpm1, Tprg1l, Trim54, Trim63, Trim8, Tsc22d1, Tuba1a, Tuba1b, Tuba1c, Tubb5,
Uba52, Ubc, Ucp3, Urgcp, Vcp, Vim, Vmp1, Vps29, Ywhah, Ywhaz, Zfp36l1

Down-regulated or lower (263):
Acadm, Acsl6, Actg1, Acvr2b, Adk, Agtpbp1, Aimp2, Ak1, Akr1b1, Ampd1, Ap2m1, Aqp1, Atp1a2, Atp1b1, Atp2a1, Atp5f1a, Atp5f1b, Atp5f1c, Atp5f1d, Atp5f1e, Atp5mc1, Atp5pf, Atp5po, Atp9b, Auh,
Axin1, Bckdhb, Bhlhe41, Cacna1s, Cacng1, Calm1, Capn3, Capza2, Casq1, Cav3, Ccdc124, Cd24, Cd36, Cd55, Cdc37, Cgrrf1, Cited2, Ckm, Ckmt2, Cnbp, Cox4i1, Cox5a, Cox5b, Cox6a2, Cox7a2,
Cox7a2l, Cox7b, Cox8b, Coxfa4, Cpd, Cpt2, Cs, Csde1, Csnk2b, Ctdsp1, Cyc1, Cycs, Ddrgk1, Des, Dhrs7c, Dlat, Dlst, Dnaja4, Dynlrb1, Ech1, Echs1, Eif4g2, Eif5, Elob, Eno3,
Etfa, Fabp3, Fabp6, Fbp2, Fh, Fkbp4, Fmc1, Foxn3, Fth1, Fxyd1, G0s2, Gapdh, Ghr, Ginm1, Glud1, Glul, Gmpr, Gnpat, Got1, Gpd1, Gpd2, Gpx4, Grpel1, Gyg1, Hadha,
HBA1, Hbb-b1, Hras, Hsp90ab1, Hspa8, Hspb6, Hspe1, Idh3g, Il1rn, Imp3, Iqsec1, Jph2, Kcnj11, Klhdc3, Krt4, Kyat1, Larp1b, Ldb3, Ldha, Hbbl1, LOC100233206, LOC100361879, LOC100362049, LOC499182,
LOC499355, Rnf130, Ndufs6, Zfp106, Cox6b1, Maoa, Mapkapk2, Masp1, Mcrs1, Mdh1, Mdh2, Mfn2, Mgst3, Mpc1, Mpst, mt-Atp6, mt-Co2, mt-Cytb, mt-Nd1, mt-Nd4, mt-Nd5, Mtdh, Mybpc1, Mybpc2, Myh1,
Myh2, Myh4, Myh6, Myh7, Myl1, Myl2, Myl3, Myl9, Mylk2, Ndufa3, Ndufa5, Ndufa8, Ndufa9, Ndufab1, Ndufb10, Ndufb11, Ndufb2, Ndufb4, Ndufb5, Ndufb6, Ndufb8, Ndufb9, Ndufs5, Ndufs7, Ndufs8,
Ndufv2, Ndufv3, Nek7, Nfix, Nme2, Nnt, Nphp1, Nr1d1, Nr4a1, Nrdc, Nudt4, Padi2, Pdha1, Pdk2, Pfkfb1, Pfkm, Pgam2, Pgm1, Phb1, Phkg1, Pkia, Pkm, Plcd4, Ppa2, Ppm1a,
Ppp1ca, Ppp1cb, Ppp1r1a, Ppp2r5a, Ppp3ca, Prdx2, Prkaa2, Psma6, Psmb6, Ptp4a1, Ptp4a2, Pygm, Rab28, Rab5b, Rab7a, Raf1, Rbck1, Rpl8l1, Rpl17, Rpl17-ps1, Rpl3l, Rpl8, Rps2, Rps7, Rxrg,
S100a1, Scn1b, Sdhaf2, Selenow, Sh3kbp1, Slc16a3, Slc25a11, Slc25a20, Slc25a4, Slc2a4, Slc37a4, Slc41a3, Snrpn, Sod2, Suclg1, Tcap, Timm17a, Timm23, Tle5, Tma7, Tnks2, Tnni1, Tnni2, Tor1aip1, Tpi1,
Tpm2, Tspan3, Txn2, Ubb, Ube2b, Ube2g1, Uqcr11, Uqcrc2, Uqcrfs1, Vdac1, Vezf1, Vps45, Ybx1, Ybx3
